Organism: Homo sapiens
Source: Harmonizome dataset Tahoe Therapeutics Tahoe 100M Perturbation Atlas
Set type: drug perturbation
Association: gene-drug perturbation associations by differential expression of gene following drug perturbation
Measurement: gene expression by RNA-seq

Increased expression (100):
- FNDC3B (fibronectin type III domain containing 3B)
- PLOD2 (procollagen-lysine,2-oxoglutarate 5-dioxygenase 2)
- KCNMA1 (potassium calcium-activated channel subfamily M alpha 1)
- CBFA2T2 (CBFA2/RUNX1 partner transcriptional co-repressor 2)
- TRIO (trio Rho guanine nucleotide exchange factor)
- UBE2K (ubiquitin conjugating enzyme E2 K)
- WAC (WW domain containing adaptor with coiled-coil)
- SLC2A3 (solute carrier family 2 member 3)
- RBFOX2 (RNA binding fox-1 homolog 2)
- PRKCA (protein kinase C alpha)
- BMPR2 (bone morphogenetic protein receptor type 2)
- NR3C1 (nuclear receptor subfamily 3 group C member 1)
- UBE2D3 (ubiquitin conjugating enzyme E2 D3)
- LDHA (lactate dehydrogenase A)
- HILPDA (hypoxia inducible lipid droplet associated)
- RB1CC1 (RB1 inducible coiled-coil 1)
- SERPINE2 (serpin family E member 2)
- ITPRID2 (ITPR interacting domain containing 2)
- PKM (pyruvate kinase M1/2)
- FNDC3A (fibronectin type III domain containing 3A)
- DTNA (dystrobrevin alpha)
- YEATS2 (YEATS domain containing 2)
- ERO1A (endoplasmic reticulum oxidoreductase 1 alpha)
- PNISR (PNN interacting serine and arginine rich protein)
- ZFAND3 (zinc finger AN1-type containing 3)
- MACF1 (microtubule actin crosslinking factor 1)
- PPP6R3 (protein phosphatase 6 regulatory subunit 3)
- SNX14 (sorting nexin 14)
- PRR16 (proline rich 16)
- CAPRIN2 (caprin family member 2)
- HELZ (helicase with zinc finger)
- ZNF609 (zinc finger protein 609)
- CDCP1 (CUB domain containing protein 1)
- GBE1 (1,4-alpha-glucan branching enzyme 1)
- NUP153 (nucleoporin 153)
- BHLHE40 (basic helix-loop-helix family member e40)
- MAP3K2 (mitogen-activated protein kinase kinase kinase 2)
- SVIL (supervillin)
- MED13 (mediator complex subunit 13)
- PMEPA1 (prostate transmembrane protein, androgen induced 1)
- CCDC50 (coiled-coil domain containing 50)
- SLC25A37 (solute carrier family 25 member 37)
- CFH (complement factor H)
- GSK3B (glycogen synthase kinase 3 beta)
- NGLY1 (N-glycanase 1)
- AGAP1 (ArfGAP with GTPase domain, ankyrin repeat and PH domain 1)
- MTHFD1L (methylenetetrahydrofolate dehydrogenase (NADP+ dependent) 1 like)
- UBE2E1 (ubiquitin conjugating enzyme E2 E1)
- FLNB (filamin B)
- HMGA2 (high mobility group AT-hook 2)
- ARHGAP5 (Rho GTPase activating protein 5)
- COL5A1 (collagen type V alpha 1 chain)
- IGF2BP2 (insulin like growth factor 2 mRNA binding protein 2)
- SEPTIN9 (septin 9)
- HOOK2 (hook microtubule tethering protein 2)
- SCD (stearoyl-CoA desaturase)
- SRPK2 (SRSF protein kinase 2)
- DDX39B (DExD-box helicase 39B)
- TAOK3 (TAO kinase 3)
- EIF4G3 (eukaryotic translation initiation factor 4 gamma 3)
- KMT2C (lysine methyltransferase 2C)
- ZMYM2 (zinc finger MYM-type containing 2)
- TXNIP (thioredoxin interacting protein)
- ERCC6L2 (ERCC excision repair 6 like 2)
- LRRFIP1 (LRR binding FLII interacting protein 1)
- PARD3 (par-3 family cell polarity regulator)
- PTK2 (protein tyrosine kinase 2)
- FAM222B (family with sequence similarity 222 member B)
- SPOCK1 (SPARC (osteonectin), cwcv and kazal like domains proteoglycan 1)
- TANC2 (tetratricopeptide repeat, ankyrin repeat and coiled-coil containing 2)
- XPO6 (exportin 6)
- HCFC1 (host cell factor C1)
- RNF213 (ring finger protein 213)
- HSPA4 (heat shock protein family A (Hsp70) member 4)
- ZBTB20 (zinc finger and BTB domain containing 20)
- KDM4B (lysine demethylase 4B)
- CTNNA1 (catenin alpha 1)
- AHNAK (AHNAK nucleoprotein)
- ARID2 (AT-rich interaction domain 2)
- PRRC2B (proline rich coiled-coil 2B)
- SLC20A1 (solute carrier family 20 member 1)
- NFAT5 (nuclear factor of activated T cells 5)
- ERC2 (ELKS/RAB6-interacting/CAST family member 2)
- KIAA1958 (KIAA1958)
- NPEPPS (aminopeptidase puromycin sensitive)
- ARHGEF28 (Rho guanine nucleotide exchange factor 28)
- ATXN1 (ataxin 1)
- PPP4R2 (protein phosphatase 4 regulatory subunit 2)
- JAK1 (Janus kinase 1)
- ACTN4 (actinin alpha 4)
- PCED1B (PC-esterase domain containing 1B)
- CAMK4 (calcium/calmodulin dependent protein kinase IV)
- KLHL24 (kelch like family member 24)
- RABGAP1 (RAB GTPase activating protein 1)
- TJP1 (tight junction protein 1)
- STT3B (STT3 oligosaccharyltransferase complex catalytic subunit B)
- DENND1A (DENN domain containing 1A)
- AKT3 (AKT serine/threonine kinase 3)
- PITPNB (phosphatidylinositol transfer protein beta)
- CHCHD3 (coiled-coil-helix-coiled-coil-helix domain containing 3)

Decreased expression (100):
- GAPDH (glyceraldehyde-3-phosphate dehydrogenase)
- YBX3 (Y-box binding protein 3)
- PABPC1 (poly(A) binding protein cytoplasmic 1)
- VIM (vimentin)
- MT2A (metallothionein 2A)
- TAF1D (TATA-box binding protein associated factor, RNA polymerase I subunit D)
- HSP90B1 (heat shock protein 90 beta family member 1)
- RPL23 (ribosomal protein L23)
- RPLP1 (ribosomal protein lateral stalk subunit P1)
- RPS6 (ribosomal protein S6)
- RPS8 (ribosomal protein S8)
- DEK (DEK proto-oncogene)
- RPL12 (ribosomal protein L12)
- RPL32 (ribosomal protein L32)
- TOP2A (DNA topoisomerase II alpha)
- RPL11 (ribosomal protein L11)
- ACTG1 (actin gamma 1)
- HSP90AA1 (heat shock protein 90 alpha family class A member 1)
- OSMR (oncostatin M receptor)
- RPL9 (ribosomal protein L9)
- RPL37A (ribosomal protein L37a)
- B2M (beta-2-microglobulin)
- TMSB10 (thymosin beta 10)
- NCEH1 (neutral cholesterol ester hydrolase 1)
- RPL26 (ribosomal protein L26)
- RAB5A (RAB5A, member RAS oncogene family)
- HNRNPH1 (heterogeneous nuclear ribonucleoprotein H1)
- EEF2 (eukaryotic translation elongation factor 2)
- RPL36 (ribosomal protein L36)
- HSPA5 (heat shock protein family A (Hsp70) member 5)
- AKAP9 (A-kinase anchoring protein 9)
- ARL6IP1 (ARL6 interacting reticulophagy regulator 1)
- BIRC3 (baculoviral IAP repeat containing 3)
- RACK1 (receptor for activated C kinase 1)
- POLR2A (RNA polymerase II subunit A)
- RPLP2 (ribosomal protein lateral stalk subunit P2)
- RPS14 (ribosomal protein S14)
- MAPKAP1 (MAPK associated protein 1)
- TPX2 (TPX2 microtubule nucleation factor)
- DSCAM (DS cell adhesion molecule)
- KIAA1328 (KIAA1328)
- AP3B1 (adaptor related protein complex 3 subunit beta 1)
- GOLGA4 (golgin A4)
- PTMA (prothymosin alpha)
- RPS17 (ribosomal protein S17)
- UQCRB (ubiquinol-cytochrome c reductase binding protein)
- RPL19 (ribosomal protein L19)
- RAD51B (RAD51 paralog B)
- CEP295 (centrosomal protein 295)
- RPLP0 (ribosomal protein lateral stalk subunit P0)
- RPS27A (ribosomal protein S27a)
- RPS3 (ribosomal protein S3)
- RBM25 (RNA binding motif protein 25)
- NAP1L1 (nucleosome assembly protein 1 like 1)
- NPM1 (nucleophosmin 1)
- LMAN1 (lectin, mannose binding 1)
- SGO2 (shugoshin 2)
- RPL37 (ribosomal protein L37)
- TPM4 (tropomyosin 4)
- PRRC2C (proline rich coiled-coil 2C)
- EIF2S2 (eukaryotic translation initiation factor 2 subunit beta)
- RPL35A (ribosomal protein L35a)
- HP1BP3 (heterochromatin protein 1 binding protein 3)
- ARHGEF12 (Rho guanine nucleotide exchange factor 12)
- EIF1 (eukaryotic translation initiation factor 1)
- KPNB1 (karyopherin subunit beta 1)
- CRIM1 (cysteine rich transmembrane BMP regulator 1)
- RPS25 (ribosomal protein S25)
- TXNRD1 (thioredoxin reductase 1)
- RPL17-C18orf32 (RPL17-C18orf32 readthrough)
- ATP5F1E (ATP synthase F1 subunit epsilon)
- P4HB (prolyl 4-hydroxylase subunit beta)
- DYNC1H1 (dynein cytoplasmic 1 heavy chain 1)
- PLEKHB2 (pleckstrin homology domain containing B2)
- PHLDB2 (pleckstrin homology like domain family B member 2)
- ATF7IP (activating transcription factor 7 interacting protein)
- RPL35 (ribosomal protein L35)
- PHIP (PHIP subunit of CUL4-Ring ligase complex)
- SRP54 (signal recognition particle 54)
- DIAPH3 (diaphanous related formin 3)
- SEMA3A (semaphorin 3A)
- RPL31 (ribosomal protein L31)
- ERLEC1 (endoplasmic reticulum lectin 1)
- SRGAP1 (SLIT-ROBO Rho GTPase activating protein 1)
- DNAAF9 (dynein axonemal assembly factor 9)
- APLP2 (amyloid beta precursor like protein 2)
- EIF5B (eukaryotic translation initiation factor 5B)
- SENP5 (SUMO specific peptidase 5)
- HMMR (hyaluronan mediated motility receptor)
- CENPF (centromere protein F)
- TPT1 (tumor protein, translationally-controlled 1)
- ZC3H13 (zinc finger CCCH-type containing 13)
- MKI67 (marker of proliferation Ki-67)
- GNAS (GNAS complex locus)
- PRKN (parkin RBR E3 ubiquitin protein ligase)
- RPS15 (ribosomal protein S15)
- STARD13 (StAR related lipid transfer domain containing 13)
- EXOC6B (exocyst complex component 6B)
- ELL2 (elongation factor for RNA polymerase II 2)
- PALM2AKAP2 (PALM2 and AKAP2 fusion)

Gene set: Bisoprolol (hemifumarate)_SW 1271
Bisoprolol (hemifumarate) perturbation in SW 1271 cell line (Tahoe Therapeutics)
